Gene set: Hexylresorcinol_SW 1271
Species: Homo sapiens
Database: Harmonizome dataset Tahoe Therapeutics Tahoe 100M Perturbation Atlas
Description: Hexylresorcinol perturbation in SW 1271 cell line (Tahoe Therapeutics)
Set type: drug perturbation
Association: gene-drug perturbation associations by differential expression of gene following drug perturbation
Measurement: gene expression by RNA-seq

Increased expression (100):
SMAD3, AKAP12, MSN, PRELID2, PALM2AKAP2, NCEH1, RPS17, DGKD, VMP1, NCOR2, CAPRIN2, EGR1, SREK1, BDP1, SLCO4A1, RPLP1, TIMP1, CIB1, HIPK3, PLEK2, ANO6, YBX3, NIBAN2, EFL1, SDCCAG8,
ITGA3, SET, KTN1, TOP1, ELL2, RPS19, FN1, PCBP2, MYO10, IER2, MOSMO, CDCP1, ATXN3, EXOC6B, GOLIM4, MINK1, RPL36, RPL35, PPP2R5C, ITGA2, IL6ST, EFCAB14, AHNAK, SASH1, RPS12,
CLASP1, PRRC2B, RACK1, MYO9B, UGCG, RPL11, TGM2, NOCT, RPL28, TRA2A, SMAD5, TUT7, CHD1, CDK19, YWHAZ, OGT, HNRNPA1, SNED1, HDGF, PHC3, VEGFA, ODF2, SRSF4, RPS6, TNRC6A,
RPL4, BRD2, HYCC1, BNIP3L, ADAM17, SETD5, TM4SF1, FOXP1, TMPO, WNK1, ARHGAP21, CCDC91, TRIM44, HLA-B, CDK5RAP2, SMYD3, SSR1, EIF5B, TBL1X, SLC6A4, CDC42BPB, HBEGF, CEP170, PRRC2C, BCKDHB

Decreased expression (100):
IGFBP3 LDHA CANX VIM SEMA3A PTMA GPC6 DPYD TRIO ATM CTNNA1 ANLN TMSB10 PHF3 NCOR1 PHLDB2 FMN1 SPTBN1 ZBTB20 AP3B1 DLG1 ZC3HAV1 HILPDA PARD3 IGF2
PHF21A SEMA3C ITCH BZW1 ATXN1 FBXL17 SMG1 ENO1 AP2B1 APOLD1 AKAP13 TMEM123 BIRC3 ANXA2 TAOK1 AGAP1 ANKHD1 FNDC3B SRPK1 MAPKAP1 ERC1 TCF12 PYGL SAMD4A MKLN1
NUP58 KCNMA1 CALM1 NALCN RBM39 MAP2K5 MCTP1 SMC4 HNRNPU ARHGEF12 CALM2 MYO9A WAC EFNA5 LCORL TPX2 DNER BRCA2 RAB5A ACTG1 DERA MAML3 ZFR FNIP1 ST3GAL3
ANXA1 ERBIN CXCL8 SGO2 DENND5B TBC1D5 TTC17 LMO7 GSK3B RPLP0 SF3B1 COPB1 BABAM2 GBE1 NPM1 PLEKHA5 APBB2 TEAD1 ACER3 TGFBR2 ZMYM4 PPP6R3 UBR5 CAP1 ADGRG6
